Organism: Rattus norvegicus
Source: Enrichr library TG GATES 2020
Set type: genes differentially expressed in rat or human cells and tissues after a compound
Resource: https://toxico.nibiohn.go.jp/english/

Genes (1110):
Donson, Cimap1b, Abhd14a, Hexim1, R3hdm2, Lsm4, Pde6d, Unc5cl, Dscc1, Myof, Ift57, Cep295, Cyp4f4, Dpysl2, Abcc6, Lgmn, Cptp, Cenpt, Otulinl, Cyria, Ywhaq-ps1, Castor2, Klf4, Cxcl16, Rbbp8,
Plce1, Spata7, Hsd17b6, Slc25a10, Nfkb2, Ccna2, Slc66a3, Tyro3, Ndrg2, Rras, Ppih, Cyp2d4, Mad2l1, Plpp3, Klf6, Timp1, Rnaseh2a, S1pr1, Ifi30, Csf2ra, Hsd11b1, Slc13a5, Miga2, Elovl1, Mybl1,
Igfbp2, Cr1l, Tdp1, Ethe1, Sesn2, Fabp7, Ddi2, Xpnpep2, Sh3bp4, Dtymk, Cks2, Gpt2, Rhpn2, Clec4a2, Hmgcr, Pip4p2, Mpdz, Aadac, Nit2, Slc7a2, Ccl21, Phc1, Enpp5, Sctr, Sack1h,
Trio, Rb1, Mmd2, Flvcr2, Siral2, Uroc1, Dhrs7b, Ajuba, Kif22, Clec12a, Spag5, Htatip2, Gstm4, Trim59, Jam2, Isg20, Tubgcp2, Sri, Rbpms, Ccnb2, Pard6b, Trhde, B3galnt1, Lbhd2, Gpam,
Cnn3, Hid1, Thbd, Tgif1, Gstz1, Tspo, Slc25a13, Arpc1b, Smarca2, Mex3b, Stard13, Hexd, Psmb9, Krt19, Hmmr, Ubtd2, Qtman, Pdgfa, Fn3k, Cd300c2, Plscr1, Kif18b, Cxadr, Gldc, Dag1,
Ptpro, Slc34a2, Atp5if1, Lgals1, Trib1, Il17b, Irak1bp1, Lrp3, Tyrobp, Cnksr3, Errfi1, Rpusd3, Trip6, Hpgds, Fgr, Pgrmc2, Spsb4, Il7, Diaph3, Akap8l, Tfpt, Prodh1, Gipc1, Cdca7, Mcpt1,
H2az1, Eea1, Nr3c1, Bcl6b, Atf3, Acsl1, Cenpi, Ica1, Isyna1, Melk, Tnfaip3, B4galt5, Cd14, Birc5, LOC134484068, Knstrn, Akr1c1, Cd9, Tagln2, Adamts7, Mcm3, Cep57l1, Cystm1, Pex19, Fkbp11,
Cstf2, Cd83, Shcbp1, Eny2, Cd200r1l, Clu, Vegfa, Ccnd1, Mgp, Rfc4, Urad, Pkia, Stil, Ppp1r3b, Rph3al, Amacr, Cdo1, Appl1, Abcg8, Pdgfc, Hebp2, LOC102552343, Selenop, Grn, Tm6sf1,
Elovl5, Tmem234, Ncaph2, Get1, Pbk, Gck, Sdc2, Abca8, Adgrg2, Cldn3, Stau2, Ctc1, Dhrs3, Edem2, Hpf1, Eogt, Hnrnpa1, Polr3g, Faap20, L3hypdh, Nsmce2, Pfkfb1, Cxcl9, Pold2, Zdhhc13,
Atxn1l, Tusc3, Prtg, Agtrap, Cav2, Cd47, Iqgap3, Tlcd3a, Kynu, Bub1, Cdc50b, Cpne2, Arhgap17, B3gnt2, Aurka, Chek2, Ier5, Mdm2, Avpr1a, Paqr9, Pabpc1l2a, Cd7, Il7r, Foxn3, Sqle,
Fabp2, Mcm7, DYNLT1A, Epcam, Ipo11, Ext1, Farp1, Selenow, Nipal2, Mmd, Slc46a1, Mup4l1, Usp43, Slc17a3, Abcb1a, Bco1, Pdlim1, Slc13a4, Kifc2, Tcf19, Pink1, S1pr2, Inhbe, BCL2A1A, Psen2,
Bicd2, Klf15, Ccdc120, Tom1l2, Zfp367, Casp12, Eeig2, Ets2, LOC102550606, Plaur, Lynx1, Rem2, Ckap4, Pea15, Tmco4, Lcn2, Gss, Bcl2l12, Serpina6, Acox2, Eif4e3, Selenoh, Asmt, Mx2, Magi3,
Xdh, Sord, Cenpn, Pter, Pfn1, Pdzrn3, Hat1, Slc25a32, Anxa6, Usp2, Gsr, Dhrs7, Jun, Cdk1, Ca1, Arf2, Me2, Srd5a3, Psmb10, Stk17b, Cttn, Macrod1, Odf2l, Cldn6, Nup93, Clec2d2l2,
Dpyd, Thnsl1, Paqr8, Psip1, Gpr137b, Mki67, Enc1, Tmbim7, Slc30a10, Neto2, Ccdc68, Anapc10, Trak1, Slc12a4, MUP8, Cd33, Ablim3, Cdkn3, Hpgd, Dsn1, Kdsr, Flot1, Krt87, Perp, Gngt2,
Aass, Cenpk, Kdelr3, Inhbb, Slc35e3, Pold1, Ak4, Wfdc21, Rrm1, Tfr2, Slc43a1, Rbm43, Dhtkd1, Rhob, Vps36, Aig1, Dph5, Slc35d2, Anapc2, Pabpc4, Plk4, Laptm5, Lyz2, Ralbp1, Slc13a3,
Bphl, Gins4, Fcgr1a, LOC501038, Akr1c14, Chtf18, Ldhb, Lrrfip1, Igfals, Cnpl, Aadat, Slco1b2, Awat1, LOC100911038, Cenpe, Rhbdf2, Cenpw, Cyp2a1, Pla2g2d, H19, Bmp8a, Pik3ap1, Csad, Papss1, Mlec,
Rnasel, Nusap1, Gnmt, Lcp1, Mov10, Slc2a5, Ten1, Cdca5l1, Cab39, Dab2ip, Mcm4, Gpt, S100a13, Ncapd2, Ivd, Pm20d1, Tdo2, Arhgap11a, Clec7a, Rnase1l2, Sanbr, Dpp4, Actn1, Xkr5, Cidea,
Tsc22d1, Kifc1, Adgrv1, Anxa4, Rpa2, Akr1c3, Shisa3, Acp3, Gas2l3, Kmo, Ska1, LOC102554796, Ahcy, Cstpp1, Agpat3, Olr59, Gucy1b2, Cyp4f5, Fitm2, C2cd2l, Gbp2, Capg, Neurl3, Nagk, Cdca8,
Aktip, Cdc42ep5, Gnai2, Gstm7, Slc25a24, Egr1, Ube2t, Rbp7, Pmf1, Parvb, Papss2, Asf1b, Ugt2b1, Inhbc, Arsb, Cers5, Apon, Lgals3, Arl4d, Dbndd2, Med9, Ephx1, Csrp2, Coq8a, S100a4,
Adora1, Cyp8b1, S100a6, Cdkn1a, Celf5, Eef2k, Lasp1, Ska3, Gstm3, Manba, Nr2c2ap, Ptk2b, Cdk5rap2, Gramd2b, Xpo1, Angptl3, Trak2, Rabl2, Med11, Slc13a2, Cyp4f17, Cd300a, Bbs1, Ccnl2, Fbxl17l1,
S100a11, Abcc3, B4galt3, Acsl5, Jam3, Tubb6, RT1-CE5, Apoa4, Pdk1, Igf2r, Rfc2, Tef, Ablim1, Cdc20, Abat, Cyp3a9, Mcm6, Oasl2, Mtmr7, Aqp7, Psmg4, Rbm39, Mink1, Limk2, Sirpa,
Bbox1, S100a10, Cebpz, Cd276, Fbxw17, Tap1, Arhgef37, Lgals2, Stard5, Ctla2a, Rfc3, Eif4ebp1, Coq10a, Dcxr, Acot9, Mcm5, Atg16l2, Me3, Ppp2r2b, Hmgn3, LOC100912449, Ifi27l2a, Rgs5, Vrk1, Ppif,
Ppp2r1b, C1h19orf33, Ccdc34, Ezh2, Shmt2, Lamc2, Wee1, Dpm1, Hagh, Plxna3, Parpbp, Cyp2c13, Dap, Tmem100, Bkgd, Fancb, Nfe2l2, Klf11, Il33, Borcs8, Dspp, Ccdc77, Apln, Igf2bp3, Mms22l,
Adh1c, Gbf1, Rtn4, Adhfe1, Shb, Gulo, Edem1, Sorbs3, Sh3bgr, Pctp, Krt18, Acat1, Cited2, Cdca3, Cobll1, Lin9, Tmem184c, Itga6, Nat8, Slc37a4, Myadm, Clpx, Gca, Kif3a, Arpp19,
Zfp703, Crem, Evi2a, LOC500013, Tnfrsf12a, Tsc22d3, Wdr31, Dhfr, Tssc4, Zscan5b, Cers6, Mvp, Crip1, Slc19a2, Folr2, Arpin, Mccc1, Nphp1, Tor3a, Ncald, Mboat1, Polr3h, Acp5, Clec4a1, Trip11,
Odc1, Bmf, Plxnb1, Dlgap1, Pdcl3, Epb42, Ttc8, Clec10a, Ift74, Raph1, Mmp12, Asns, Zpr1, Tollip, Mmp15, Racgap1, Ocln, Dpp7, LOC100910424, Spa17, Fbxl4, Anxa5, RT1-Da, Sema3c, Otub2,
Lto1, Tspan12, Hacd1, Rbfa, Meox2, Rabgap1l, Sardh, Rab7b, Spast, GM4961, Tlk1, Pmm2, Ppm1k, Loxl1, Arhgap15, Pcdh17, Lmna, Tyms, Tatdn3, Gnpda1, Elapor1, Anxa2, Srd5a1, Smoc1, Tor2a,
Aoc1, Dao, Tat, Tmem252, Slc17a2, Map4k4, Plpp2, Zfp955a, Amdhd2, Tnfrsf21, Otc, Aldh1l2, Capn2, Mnd1, Tmod1, Gabbr1, Sapcd2, Rfx3, Lin7a, Gpx2, Map1lc3a, Sptan1, Cdkn2d, Slco1a1, E2f1, Trpc2,
Mgmt, Dpcd, Esr1, Dennd2d, Pla2g12a, Flywch2, Comtd1, Espl1, Prc1, Xtbd1, Hmgn2, Plvap, Got1, Xrcc2, Hsdl2, Snap29, Angptl4, Kifc3, Pcbp2, Apmap, LOC100912602, Pfkp, Tmem120a, Pla1a, Prss8,
Cstb, Sez6, Ca5a, Lgsn, Inmt, Aida, Insig2, Dnmbp, Stra6l, Cd63, Ncaph, Psmb8, Dstl1, Anxa7, Aldh5a1, Hgd, Cdc42se1, Hacl1, Inpp1, Zwint, Rexo2, Cenpf, Cryl1, Ywhah, Tmem50b,
Foxh1, Stmn3, Cgref1, Ltbp1, Ca3, Mpeg1, Nsd3, Fxyd2, St14, Paqr4, Cd53, Pttg1, Extl1, Atad2, Itgav, RT1-Db1, Tbcel, Fads3, Csnk1e, Ift81, Slc22a8, Sema3d, Cyp2j3, Crot, Fbxo6,
Mcm8, Spink1, Cd74, Tceal9, Tlr1, Slc4a4, Trim47, LOC102549203, Arl11, C2cd2, Sh3glb1, Lztfl1, Pdia5, Cd44, Klrg1, Unc93b1, Magee1, LOC100912151, Capn5, Tax1bp3, Cyba, Onecut2, Agtpbp1, Blnk, Prkaa1,
GM13377, Gpx7, Rab40b, Cyp2a2, Dipk1a, Itgb1, Pitpnm1, Srxn1, Gemin8, Pdp1, Bex3, Aldh1a1, Atp6v1d, G0s2, Gng12, Isy1, Nap1l1, Adrb2, Dnajc9, MCHM2, Timp2, Pvr, Epb41l5, Pygb, Postn,
Ccr1, Ccng1, Dab1, Nectin2, Tapbp, Jund, Myh10, Glt8d1, Nup133, Mat1a, F11r, Cyb561, Tk1, Igsf6, Wdr11, Cfap410, Zc2hc1a, Slc20a1, Fgf1, Dusp1, Hao2, Lama5, Slco1a6, LOC102555400, Ppl,
App, Gnai3, Cdt1, Dram1, Nrg1, Cyp1a2, Vnn1, Nrep, Wdhd1, Bcl7c, Hycc2, Phlda2, Vim, Thyn1, Akr7a3, St6gal1, Coro1a, Fblim1, PRSS43, Fbxo8, Atr, Ezr, Slc43a2, Exog, Pold4,
Tfcp2l1, Adam8, Mims2, Hsd17b13, Aplnr, Pcna, Mad1l1, Cenpm, Tspyl4, Adam11, Syf2, Plin3, Pilra, Nek6, Slc12a9, Eprs1, Ifitm3, Haus7, Morc4, Ddc, Kntc1, Rhbdf1, Sh3d19, Fmo1, Rcbtb2,
Acacb, Abcc8, Adss1, Plk1, Nnmt, Rhoc, Pcsk9, Snx10, Rcan2, Osgin1, Scamp5, Tpm3, Albfm1, Zfp266, Armcx3, Dctn1, Ccnb1, Serpinb1a, Cd99, Prodh2, Rnd1, Sebox, Chmp4c, Popdc2, Sult1c3,
Lyst, Pmm1, Serpina7, Saxo6, Josd2, Prr5, Lig1, Atrn, Mccc2, Lsr, Gprasp3, Itgax, Rab30, Polg2, Smim14, Pla2g15, Dipk2a, Junb, Palmd, Gmnn, Slc22a30, Fzr1, Prkcb, Chpt1, Uhrf1,
Ctdspl, Pabpn1, Arhgdia, Abcg5, Acox3, Khk, Atp2b2, Fxyd5, Card10, Pla2g4a, Rad51b, Fcnb, Tmem106a, Tubb4b, Gls2, Pole2, Ppp1r15b, Lbp, Qsox1, Mmp24, Vps37b, Cotl1, Slc8a1, Acsm5, Cyp4v3,
Prom1, Jpt2, Kif20a, Ctnna2, Pnisr, Orc6, Dctpp1, Cyfip2, Trib3, Ndc1, Dpy19l3, Kif23, Slc22a23, Glipr1, Pak1ip1, St8sia1, Slc6a9, Scarb2, Ppp1r26, Mgll, Asah1, Top2a, Phf6, Pklr, E2f8,
Arhgef28, Chpf, Plek2, Stap2, Arrdc1, Tsx, Zdhhc2, Frmd4b, LOC102553824, Haus4, Setd5, Gckr, Chaf1a, Ptrh1, Reep5, Rfx5, Relb, Flot2, Ptprd, Dennd2a, Sulf2, Pde5a, Stac3, LOC100911946, Cryab,
Bex4, Npdc1, Cenpv, Ifngr2, Maged2, Onecut1, Sds, Kif11, Vxn, Sh3bgrl3, Ccl26, Adra1b, Efemp2, Ubap2, Fahd1, Phgdh, Gcdh, Dtl, Fmo3, Phlda3, Scn1b, Tacc3, Ccni, Gpnmb, Hyal3,
Trim32, Btg3, Cd86, Ubd, Lrrc45, Gpr107, Gnb1, Fat1, Psca, Trim37, Nrbp2, Ap3m2, Agxt, Uap1l1, Ptgfrn, Nhsl3, Myl4, Rgs10, Galk1, Acly, Plcxd2, Cxcl12, Tjp2, Iqgap1, Gucy2c,
Caprin2, Cd52, C5ar1, Kcnk5, Tnfaip2, Ca8, Mvk, Rbm5, Ect2, Mdh1, Sgcb, CBM2, Cpq, Ccnf, Anp32b, Tex2, Ildr2, Clec4a3, Trmt10b, Asb5, Lmnb1, Smim22, SCPRO2, Pgp, Pola1,
Casp4, Jpt1, Slc25a48, Tubb5, TCPM1, Gnat3, Pdlim7, Thrsp

Gene set: 3d COL
